Gene list: CPC006 SW948 6H-akt inhibitor x-24.0
Species: Homo sapiens
Database: Enrichr library LINCS L1000 Chem Pert
Set type: genes differentially expressed after treatment with a drug or compound
Resource: https://clue.io/

Up-regulated or higher (91):
- ADA (adenosine deaminase)
- ADD3 (adducin 3)
- APOA1 (apolipoprotein A1)
- ATN1 (atrophin 1)
- BAG3 (BAG cochaperone 3)
- CBLL1 (Cbl proto-oncogene like 1)
- CCP110 (centriolar coiled-coil protein 110)
- CHD5 (chromodomain helicase DNA binding protein 5)
- CLCNKB (chloride voltage-gated channel Kb)
- COCH (cochlin)
- COX7C (cytochrome c oxidase subunit 7C)
- CPA2 (carboxypeptidase A2)
- DDX28 (DEAD-box helicase 28)
- DDX42 (DEAD-box helicase 42)
- DICER1 (dicer 1, ribonuclease III)
- DIMT1 (DIM1 rRNA methyltransferase and ribosome maturation factor)
- DTNA (dystrobrevin alpha)
- DUSP6 (dual specificity phosphatase 6)
- EHD2 (EH domain containing 2)
- EPS15 (epidermal growth factor receptor pathway substrate 15)
- ETAA1 (ETAA1 activator of ATR kinase)
- FBLN2 (fibulin 2)
- G6PC2 (glucose-6-phosphatase catalytic subunit 2)
- GLO1 (glyoxalase I)
- GTPBP8 (GTP binding protein 8)
- GYS1 (glycogen synthase 1)
- HACL2 (2-hydroxyacyl-CoA lyase 2)
- HAVCR1 (hepatitis A virus cellular receptor 1)
- HBB (hemoglobin subunit beta)
- HMGA2 (high mobility group AT-hook 2)
- HTR2C (5-hydroxytryptamine receptor 2C)
- HTR3A (5-hydroxytryptamine receptor 3A)
- HTR5A (5-hydroxytryptamine receptor 5A)
- HUNK (hormonally up-regulated Neu-associated kinase)
- HUS1 (HUS1 checkpoint clamp component)
- IDH3A (isocitrate dehydrogenase (NAD(+)) 3 catalytic subunit alpha)
- IFT81 (intraflagellar transport 81)
- IL17RC (interleukin 17 receptor C)
- IL22RA1 (interleukin 22 receptor subunit alpha 1)
- INF2 (inverted formin 2)
- ING1 (inhibitor of growth family member 1)
- INHBE (inhibin subunit beta E)
- ITCH (itchy E3 ubiquitin protein ligase)
- ITGA2B (integrin subunit alpha 2b)
- ITIH3 (inter-alpha-trypsin inhibitor heavy chain 3)
- KAT8 (lysine acetyltransferase 8)
- KCNJ12 (potassium inwardly rectifying channel subfamily J member 12)
- KDM5B (lysine demethylase 5B)
- LDLRAP1 (low density lipoprotein receptor adaptor protein 1)
- LRPAP1 (LDL receptor related protein associated protein 1)
- MAP2K6 (mitogen-activated protein kinase kinase 6)
- MEST (mesoderm specific transcript)
- MOG (myelin oligodendrocyte glycoprotein)
- MSX1 (msh homeobox 1)
- MVB12B (multivesicular body subunit 12B)
- NCK1 (NCK adaptor protein 1)
- NEU2 (neuraminidase 2)
- NOS2 (nitric oxide synthase 2)
- NRP1 (neuropilin 1)
- P2RY14 (purinergic receptor P2Y14)
- P2RY2 (purinergic receptor P2Y2)
- PATJ (PATJ crumbs cell polarity complex component)
- PDE4DIP (phosphodiesterase 4D interacting protein)
- PLCE1 (phospholipase C epsilon 1)
- PLIN3 (perilipin 3)
- POU3F2 (POU class 3 homeobox 2)
- PPFIBP2 (PPFIB scaffold protein 2)
- PPIA (peptidylprolyl isomerase A)
- PPIC (peptidylprolyl isomerase C)
- PRPF18 (pre-mRNA processing factor 18)
- PRPF4 (pre-mRNA splicing tri-snRNP complex factor PRPF4)
- PRPSAP2 (phosphoribosyl pyrophosphate synthetase associated protein 2)
- PRUNE1 (prune exopolyphosphatase 1)
- PSG3 (pregnancy specific beta-1-glycoprotein 3)
- RBCK1 (RANBP2-type and C3HC4-type zinc finger containing 1)
- RTN3 (reticulon 3)
- SERPINA6 (serpin family A member 6)
- SYNRG (synergin gamma)
- TAF5 (TATA-box binding protein associated factor 5)
- TAF9B (TATA-box binding protein associated factor 9b)
- TCEAL4 (transcription elongation factor A like 4)
- TCF20 (transcription factor 20)
- TGM1 (transglutaminase 1)
- TGM2 (transglutaminase 2)
- TICAM1 (TIR domain containing adaptor molecule 1)
- UBR7 (ubiquitin protein ligase E3 component n-recognin 7)
- ULK2 (unc-51 like autophagy activating kinase 2)
- VAMP2 (vesicle associated membrane protein 2)
- WASF3 (WASP family member 3)
- WSB1 (WD repeat and SOCS box containing 1)
- XK (X-linked Kx blood group antigen, Kell and VPS13A binding protein)

Down-regulated or lower (56):
- CCL19 (C-C motif chemokine ligand 19)
- ACTC1 (actin alpha cardiac muscle 1)
- HAUS6 (HAUS augmin like complex subunit 6)
- SIRT5 (sirtuin 5)
- CCR3 (C-C motif chemokine receptor 3)
- PVRIG (PVR related immunoglobulin domain containing)
- AP3S2 (adaptor related protein complex 3 subunit sigma 2)
- GTF2H4 (general transcription factor IIH subunit 4)
- DNAH17 (dynein axonemal heavy chain 17)
- DIAPH1 (diaphanous related formin 1)
- BAD (BCL2 associated agonist of cell death)
- BLK (BLK proto-oncogene, Src family tyrosine kinase)
- ZSCAN5A (zinc finger and SCAN domain containing 5A)
- DNAJC4 (DnaJ heat shock protein family (Hsp40) member C4)
- ZSWIM1 (zinc finger SWIM-type containing 1)
- ADCK2 (aarF domain containing kinase 2)
- LINC00652 (long independently transcribed non-coding RNA 652)
- CHI3L1 (chitinase 3 like 1)
- CACNB1 (calcium voltage-gated channel auxiliary subunit beta 1)
- ERBB3 (erb-b2 receptor tyrosine kinase 3)
- COBLL1 (cordon-bleu WH2 repeat protein like 1)
- ATP2A3 (ATPase sarcoplasmic/endoplasmic reticulum Ca2+ transporting 3)
- ANK1 (ankyrin 1)
- DKC1 (dyskerin pseudouridine synthase 1)
- PSMC6 (proteasome 26S subunit, ATPase 6)
- HHEX (hematopoietically expressed homeobox)
- AKR1C1 (aldo-keto reductase family 1 member C1)
- BMP1 (bone morphogenetic protein 1)
- CD33 (CD33 molecule)
- CHD9 (chromodomain helicase DNA binding protein 9)
- ACTG1 (actin gamma 1)
- VGLL4 (vestigial like family member 4)
- CRB1 (crumbs cell polarity complex component 1)
- ADPRH (ADP-ribosylarginine hydrolase)
- AMZ2 (archaelysin family metallopeptidase 2)
- COL8A1 (collagen type VIII alpha 1 chain)
- EXTL1 (exostosin like glycosyltransferase 1)
- CAMKK2 (calcium/calmodulin dependent protein kinase kinase 2)
- HLA-DRA (major histocompatibility complex, class II, DR alpha)
- GABRR2 (gamma-aminobutyric acid type A receptor subunit rho2)
- PRB1 (proline rich protein BstNI subfamily 1)
- EIF1B (eukaryotic translation initiation factor 1B)
- ABHD2 (abhydrolase domain containing 2, acylglycerol lipase)
- GSTZ1 (glutathione S-transferase zeta 1)
- CCL5 (C-C motif chemokine ligand 5)
- ZSCAN18 (zinc finger and SCAN domain containing 18)
- DHRS2 (dehydrogenase/reductase 2)
- ASAP3 (ArfGAP with SH3 domain, ankyrin repeat and PH domain 3)
- ESRRA (estrogen related receptor alpha)
- CDC14B (cell division cycle 14B)
- DEPDC5 (DEP domain containing 5, GATOR1 subcomplex subunit)
- CEBPE (CCAAT enhancer binding protein epsilon)
- EHMT1 (euchromatic histone lysine methyltransferase 1)
- IKBKE (inhibitor of nuclear factor kappa B kinase subunit epsilon)
- CIB2 (calcium and integrin binding family member 2)
- IGL (immunoglobulin lambda locus)
